Organism: Homo sapiens
Source: Enrichr library L1000 Kinase and GPCR Perturbations
Set type: genes differentially expressed after knockdown, knockout, mutation or overexpression of the named gene
Resource: https://clue.io/

Up-regulated or higher (300):
SAYSD1 GLRA1 TAF15 CHD5 OR10H2 GABRR1 CLEC1A ZNF480 WNT1 TMEM144 XRCC1 ADRA1B PRG3 FGFR2 LOC57399 NAG18 VPS13A ELAC1 PIGC KLHL1 BCORL1 VHL EVI5 CPLANE2 PRR15L
TP53AIP1 GPATCH8 USP7 TOX4 PLEKHG6 GABRR2 MYO1D NACA2 TAS2R8 C3orf36 APBB2 FNDC3A MBTD1 FLJ11292 RAB40A DAGLA IKZF3 H1-1 ZIC4 POFUT2 CALY SWAP70 MAP2K5 RALGPS2 DCAKD
BPNT1 DOT1L PTPN13 GDPD2 AMELX ACSBG1 OR2J2 TRAV8-3 EAPP ZC3H7B DTX3 ATG5 CABP1 RAB9BP1 CST2 FLJ42627 TEAD4 INSIG1 SNX13 NDUFAF5 CABP2 IFNA6 OR11A1 ADAM3A VTN
ADAM30 FRMD4B CHRNB4 SOCS2 DIAPH2-AS1 KCNA1 CCDC7 PPP4R4 BRMS1 IGF2R FSHR ALAS1 ATF7IP2 EPB41L4B OR2B2 HYAL3 MTRF1L SPAG8 CBLB PCDHGB6 SPATA31F2P ZNF44 ZXDB CDH9 ELOA2
FLJ21369 ADAMTS20 MMP19 ANXA13 MIR622 GRPR KIR2DL1 ZNF355P DDR1-DT CD58 PBXIP1 TAS2R7 SCUBE3 KLRA1P KRT32 AZIN1 KDM6B ZNF816 DELEC1 DNAI1 GABRA4 APP NAT8B BLNK ZNF446
TRIM31 H2BC14 FHL5 STAP2 TUT4 DRC11 MCTP1 RAD54B SPOCK3 GARRE1 TAS2R4 AMN NSMAF ONECUT1 DNAJB2 OR2H2 CDC14A OR7C1 LOC100287387 CMKLR2 B3GALT1 HNRNPA3P1 KLHL18 SMG7-AS1 BTF3P11
PNP PLA2R1 OR2J3 IFT140 SPACA1 NRIP2 PRKCQ DOC2B EPB41L5 GNAT3 GPALPP1 IGKV1-5 AVPR1A TTC22 MSI1 KCNV1 PAPOLG NCDN DLGAP2 FBXW12 HES2 HSBP1 ALCAM SPATA1 GRIK2
GON4L HTR7P1 KCNJ4 USP49 PCDH11X OR2W1 NOP14-AS1 LINC01587 LTN1 SERPINA3 PTGDR2 LOC100294145 LAMA3 MMP28 SCN11A AVPR2 PATJ GDNF SCRN3 PCDHA6 HCRTR2 FAM135A LRRC31 ZNF471 PGM3
H2AC14 H4C4 ANXA2P1 SLC35A2 NR5A1 STK17A OR3A3 OR2C1 TUSC2 HNF4G RBM26 BCOR GRIK3 SLC35A1 PLSCR2 IKBKB MRPL41 TRIM10 LARP7 TIMM44 TRIM13 ECM1 CCAR2 IL12A RBM41
IFNGR2 ATAD5 TLL1 EXO5 ELAVL2 TEP1 LINC00652 ROGDI ENTREP2 OR7E19P HPCAL4 CYLC2 MYOZ3 HIF3A GFRA2 MARF1 IGHM LOC79999 CH25H GRM5 GRINA TMEM151B PDE12 MYO9B KCNH6
KCNQ4 FETUB DYNLRB1 TEF IMP4 SCAMP5 PDE6A PHF14 AFAP1 ATP2B3 FLJ20712 EPHA3 SERTAD2 ANKRD7 DOP1B VAMP1 GSTA3 MAGEB4 RPS2P45 ACTA2 MGC13053 H2BC10 TMA16 IL37 ADO
NPY6RP PDCD4 ASH1L OR3A2 B3GALT2 TDRD12 HACD3 WFDC8 ZMYM5 FARP2 TSPAN2 LHCGR ICAM5 LMAN2 MADCAM1 FAT2 F7 KNL1 KSR1 SMIM2 H2BC7 MAGEB3 ITIH2 IRF5 HECW1

Down-regulated or lower (300):
GBX1, LRP4, RSU1, GJB3, TIMM8A, LBR, SLC25A17, MFAP3, ADPRH, BCL2A1, TEDC2, SNCB, ITGB3, ST8SIA2, MCM3, NBR1, HCG4B, SNRPD1, RBM14, PACSIN3, CYB561, NUP85, WDR19, SLC9A3, PPP1R8,
MUL1, SLC1A3, PCYT1A, REXO4, MMP17, NEK4, MIIP, CCNB2, TYW1, PCNA, TMED7, MSH6, RPS3A, MUC8, MINDY1, METTL17, MTHFD1, ZNF771, OTUD3, HNRNPR, SPATA6, AGGF1, METTL18, WDR44, ARL4D,
PRR7, RNF40, ZNF197, KYAT1, USP10, SLC39A9, EMILIN1, KDM4D, IRS4, FKBP6, ANGEL2, CDK1, LMTK2, RGS14, ZNF276, OCRL, BRF1, FBXO7, ZFYVE16, SPTAN1, IFT88, SIN3B, TUBD1, FAAH, PLOD1,
SACM1L, RAPGEF1, SIRPB1, SOBP, PSPN, BAIAP2L2, BAD, PAX3, NFIB, PLA2G15, CCDC87, XPNPEP1, PRPF39, C5, INSL6, VSX1, ASIC1, UBR7, FGF16, MCPH1, ITPK1, HSDL2, SH2B1, SLC12A9, IL3,
PRM2, CNGB3, BMI1, RNF216, NAA80, ADAMTS1, PSMD9, ALK, UTP20, MAK16, RECK, ERICH1, DNMT1, ATP13A1, TSPY1, AZGP1P1, PTPN11, UBOX5, HRC, RPL10, MAGEL2, SSNA1, FAF1, DHX57, PGRMC1,
UBXN6, SMURF1, ZBTB7C, SLC33A1, FGF17, ARHGEF17, NOP16, AKAP5, RERE, KEL, PRDM16, MAP2K1, ARMCX4, ZBTB48, ARID4A, SNX17, TCP10L3, RRP1B, AP5S1, RHO, LAG3, PICK1, ARTN, PAICS, CCNB1,
LOC155060, GRIP2, NOP14, METTL2B, TFIP11, PLEKHH3, DNAJB12, PLCB2, ASXL1, TMEM80, MYD88, ARHGAP28, NRF1, RSAD1, SCNN1D, RNF8, TFAP4, DKKL1, MRPS28, NAGPA, ALG8, ACE, GFRA3, NSUN3, CEP85,
AGPAT1, STAG3L4, ETV7, FANCC, SEC23A, EEF1A1, RHEB, PBRM1, CYB561D2, TSPAN4, UPF2, TNP1, RNF10, GINS1, ART4, SPAST, ZCWPW1, UBE3B, BTBD2, BTRC, FRMD8, SERBP1, ZNF507, TRPM1, RPA3,
ZNF236, PPP1R2C, FBRS, SREBF2, MAGEA10, TLE1, TRRAP, PTCD1, ZBTB24, ABCB8, KLK15, RAB40AL, HSPA8, ARL1, PHF8, ARSA, KAT8, ARAF, KIDINS220, RRS1, AP3S2, PRPF4, RPS27, RAB11A, FOXI1,
KRIT1, EMC1, TIMM9, RFX2, CCP110, FHL3, TIMELESS, PLK1, NECAB3, SLC41A3, SFMBT1, ATR, GJD2, PROS1, GADD45G, ADAM22, EML3, PRR16, FOLH1B, PHOX2A, YBX2, TEX15, RPRM, RNF126P1, MFN1,
TNS2, ARIH2, APEX1, CENPF, JADE1, RCAN3, ZMYND11, POLR2I, RUNX2, PIGO, POLR1G, CAPN15, PRC1, CZIB, POU3F4, PPP2R3C, ALOX12P2, ADCK2, VCL, CDK10, PSME3IP1, ZNF668, FOXJ3, FASLG, RPLP0,
SFI1, PUF60, RPL23A, GPR137, RXRB, DEPDC5, NPR2, PRPS1L1, MAPK1IP1L, ABCE1, CST8, CYTH3, DNAJC11, TRIP6, POLR2B, HOXD9, LRRC41, BRD8, ARPIN, TPCN1, GRM1, TATDN2, CDK3, MON2, SRSF2

Set: LGR5 knockdown 96h PC3
